# CPC001 HCC515 24H-lawsone-10.0

Organism: Homo sapiens
Source: Enrichr library LINCS L1000 Chem Pert
Set type: genes differentially expressed after treatment with a drug or compound
Resource: https://clue.io/

Up-regulated or higher (152):
NEUROD6, OSBPL7, HUNK, RBCK1, ZBTB24, ACD, FGFR4, DENND1B, PRR16, HTATIP2, KRT19P2, NRXN2, NRXN3, CHML, OGFRL1, NPRL3, GMFB, TCP11L1, ASF1A, AAGAB, DNM1L, OGT, BRD3OS, CXCL2, KERA,
TMEM161A, HLA-DRA, SOS2, XPNPEP1, DNMT1, P2RY14, LOC100508797, ATP6V0A1, STK38, IGHM, CAST, TIMP3, MOG, CEBPZ, KLHL26, RBKS, HAVCR1, IGHMBP2, SMPD1, BNIP3, LGI2, CCDC30, FSD1, LMO4, POGLUT2,
SASH3, CDC14B, IDH3A, RPL28, GFUS, RELB, CTSE, TAPBPL, TBX10, APOF, PCSK2, PPP6R1, NTRK2, ITGA2B, MAP7D3, ABCB6, IL16, CAD, VAMP4, LGALS8, PRDM10, CYP2E1, CXCR5, COPS7B, ALOX5AP,
GOLT1B, ZNF10, YME1L1, KRT5, FGF8, RNF19B, ITPR1, SYT11, GABRR2, MARS1, OR10J1, LMX1B, ECPAS, ITGBL1, PRKX, MEAK7, TOMM34, AMDHD2, ZNF33B, NPR1, RIPOR1, CCNC, NSMCE4A, INO80B, DTNA,
MMP2, WSB1, P2RX1, C1orf50, SUB1, EPHX2, IPO7, TM4SF1, IER3, ZFAND5, SFRP1, NCAPD2, CROCCP3, SORBS1, MPZL1, LAP3, CDK7, ALPG, PPP2R5D, GTPBP8, LGR4, PCBD1, P2RY2, TBC1D1, ITGB1BP1,
KIAA0319L, MVB12B, PRDM16, EPHA4, P2RY13, RTN3, KCND3, IFNAR1, SNX11, H2BC8, NPAS2, MPP3, ARSD, CCND2, KCNQ2, RPAIN, TAX1BP1, DEFB1, ENPP1, TNFRSF9, KRT18, COPS8, MAPK14, APMAP, TAF6,
IL6ST, JAG2

Down-regulated or lower (103):
- BEX4 (brain expressed X-linked 4)
- SGF29 (SAGA complex associated factor 29)
- FAM163A (family with sequence similarity 163 member A)
- ESS2 (ess-2 spliceosome associated protein)
- ARHGAP15 (Rho GTPase activating protein 15)
- CALM1 (calmodulin 1)
- GPRASP3 (G protein-coupled receptor associated sorting protein family member 3)
- GOLGB1 (golgin B1)
- DPYD (dihydropyrimidine dehydrogenase)
- RETREG2 (reticulophagy regulator family member 2)
- CCDC40 (coiled-coil domain 40 molecular ruler complex subunit)
- BEND5 (BEN domain containing 5)
- GABRA4 (gamma-aminobutyric acid type A receptor subunit alpha4)
- CLDN7 (claudin 7)
- COPE (coat protein complex I subunit epsilon)
- TMEM259 (transmembrane protein 259)
- PRB1 (proline rich protein BstNI subfamily 1)
- EDDM3B (epididymal protein 3B)
- ADAMTS7 (ADAM metallopeptidase with thrombospondin type 1 motif 7)
- SLC2A6 (solute carrier family 2 member 6)
- CD40 (CD40 molecule)
- APOA1 (apolipoprotein A1)
- C19orf53 (chromosome 19 open reading frame 53)
- PVRIG (PVR related immunoglobulin domain containing)
- CASP10 (caspase 10)
- ZNF821 (zinc finger protein 821)
- DHRS7B (dehydrogenase/reductase 7B)
- DSCR4 (Down syndrome critical region 4)
- AP1M2 (adaptor related protein complex 1 subunit mu 2)
- F11R (F11 receptor)
- ABHD5 (abhydrolase domain containing 5, lysophosphatidic acid acyltransferase)
- PRKACA (protein kinase cAMP-activated catalytic subunit alpha)
- ATP6V1D (ATPase H+ transporting V1 subunit D)
- GPRC5B (G protein-coupled receptor class C group 5 member B)
- ALDH6A1 (aldehyde dehydrogenase 6 family member A1)
- AQP5 (aquaporin 5)
- HIKESHI (heat shock protein nuclear import factor hikeshi)
- CSTF1 (cleavage stimulation factor subunit 1)
- EXOC7 (exocyst complex component 7)
- AJAP1 (adherens junctions associated protein 1)
- EPB41L1 (erythrocyte membrane protein band 4.1 like 1)
- AKT1 (AKT serine/threonine kinase 1)
- APEH (acylaminoacyl-peptide hydrolase)
- DCPS (decapping enzyme, scavenger)
- BABAM2 (BRISC and BRCA1 A complex member 2)
- ESRP2 (epithelial splicing regulatory protein 2)
- BBX (BBX high mobility group box domain containing)
- ESRRA (estrogen related receptor alpha)
- ACACB (acetyl-CoA carboxylase beta)
- GCAT (glycine C-acetyltransferase)
- PPIG (peptidylprolyl isomerase G)
- LST1 (leukocyte specific transcript 1)
- CDKN2D (cyclin dependent kinase inhibitor 2D)
- ZNF83 (zinc finger protein 83)
- CACTIN (cactin, spliceosome C complex subunit)
- FKBP8 (FKBP prolyl isomerase 8)
- APOC4 (apolipoprotein C4)
- ACRV1 (acrosomal vesicle protein 1)
- HNRNPM (heterogeneous nuclear ribonucleoprotein M)
- ZNF91 (zinc finger protein 91)
- SIKE1 (suppressor of IKBKE 1)
- ERBB3 (erb-b2 receptor tyrosine kinase 3)
- YJU2 (YJU2 splicing factor homolog)
- GNB5 (G protein subunit beta 5)
- NTRK2 (neurotrophic receptor tyrosine kinase 2)
- ASMT (acetylserotonin O-methyltransferase)
- GTF2H3 (general transcription factor IIH subunit 3)
- BIRC2 (baculoviral IAP repeat containing 2)
- CNTLN (centlein)
- CENPS (centromere protein S)
- KDELR2 (KDEL endoplasmic reticulum protein retention receptor 2)
- UTP25 (UTP25 small subunit processome component)
- CYP2A6 (cytochrome P450 family 2 subfamily A member 6)
- RRN3 (RNA polymerase I transcription factor RRN3)
- ARHGAP35 (Rho GTPase activating protein 35)
- SPX (spexin hormone)
- DLEC1 (DLEC1 cilia and flagella associated protein)
- CYBB (cytochrome b-245 beta chain)
- CIB2 (calcium and integrin binding family member 2)
- ATP6V0A2 (ATPase H+ transporting V0 subunit a2)
- CALU (calumenin)
- ERG (ETS transcription factor ERG)
- DHRS2 (dehydrogenase/reductase 2)
- ETV5 (ETS variant transcription factor 5)
- ATP5PO (ATP synthase peripheral stalk subunit OSCP)
- AKR1C1 (aldo-keto reductase family 1 member C1)
- ZNF862 (zinc finger protein 862)
- COL8A1 (collagen type VIII alpha 1 chain)
- QTMAN (queuosine-tRNA mannosyltransferase)
- NOSIP (nitric oxide synthase interacting protein)
- CENPM (centromere protein M)
- BTC (betacellulin)
- CD86 (CD86 molecule)
- EIF4ENIF1 (eukaryotic translation initiation factor 4E nuclear import factor 1)
- NXT1 (nuclear transport factor 2 like export factor 1)
- ATF4 (activating transcription factor 4)
- ATXN7L1 (ataxin 7 like 1)
- HLF (HLF transcription factor, PAR bZIP family member)
- ABHD2 (abhydrolase domain containing 2, acylglycerol lipase)
- C2orf72 (chromosome 2 open reading frame 72)
- CCDC33 (coiled-coil domain containing 33)
- DICER1 (dicer 1, ribonuclease III)
- CEBPE (CCAAT enhancer binding protein epsilon)
